Gene list: Genes Regulated Coup-Tfii Inhibitor GSE142475 2
Species: Homo sapiens
Database: Enrichr library RNAseq Automatic GEO Signatures Human
Study: GSE142475
Set type: genes differentially expressed between conditions of a GEO RNA-seq study

Up-regulated or higher (250):
MLLT3, RP11-1198D22.1, BRI3, GNAS, P4HA1, RP11-452G18.2, BNIP3, CERS4, RRAGD, NIPSNAP1, FKBP1A, DBI, SPIN3, PLEKHB1, BTG1, CAMKK2, CHPT1, ENDOD1, MYOD1, DPP4, CFAP54, CPNE1, MT-ATP6, TMEM87A, GABARAP,
PDK1, TCEAL4, ATP11A, PLPP1, CCNG2, WDPCP, FDFT1, DDX3Y, SMS, UGT2B15, CDKN1A, INSIG1, LAMA1, KLK2, MORC4, MTRNR2L1, COXFA4L2, TENM1, ANXA6, TP53INP2, TSC22D3, ATP6V0E1, DPY19L2P2, RGS2, FAR2P2,
MT-CO3, MKNK2, RDH11, ORC4, CCNI, ABCC4, PRKCD, GNAI1, SOX4, GOLGA8A, KCNMA1, TPRG1L, MGST3, SORD2P, NPC2, MT-CO2, LDHA, TBPL1, INSIG2, GTF2IP4, TMEFF2, GCG, TNFRSF19, PIAS2, PSMC1P1,
TNFSF15, MICAL1, COMMD1, KDM3A, HPGD, KLHL24, NKX3-1, GNPTAB, BECN1, SLC22A23, SAT1, CDK2AP1, S100A11, RPS6KA3, RP11-665C16.9, AMACR, OR51E1, TGIF2, NPC1, TRIM49D2, TMPRSS2, GCNT1, NREP, GABARAPL1, FAR2P1,
BAMBI, APP, H4C9, HSBP1L1, SAT2, MTND2P28, ARLN, ACSL3, RHOQ, MT-ND3, SELENOP, GPNMB, EVL, GOLGA8B, TBC1D8B, MTRNR2L4, SULT1B1, TMEM45A, DSEL, STK39, NBPF15, MTRNR2L10, NUDT4, LCP1, HADHB,
RP11-641D5.1, ALDH1A3, CYSLTR1, GPR158, MT-CYB, HERC5, RAB7A, GOLM1, SLC44A4, GDF15, SRP14, PIGH, MARCKS, APOD, DSP, BHLHE40, PFKFB4, MARCKSL1, MIPEP, DUXAP9, SLC45A3, PMEPA1, VAT1, TRIB1, MAP1LC3B,
MT-ND4, TP53INP1, PPM1A, H2BC12L, MIMS2, ALDOC, HMGB1P5, KDM5B, PTPRR, MT-CO1, CH17-264B6.3, FTL, PKIB, RPS27L, CD24, ST13, MEX3A, BCHE, MTRNR2L11, H2AC18, TRIM49D1, HERC2P2, PLEKHH1, IDH1, UGT2B17,
CDH26, AKAP12, TPP1, ZMAT3, GLMP, H4C8, RP11-326A19.5, RPS2P46, ANKZF1, RAB29, RP11-371A22.1, MT-ND1, GNPDA1, H2BC21, STC1, ANGPT2, PLOD2, TRPM8, MAOA, ARHGEF26, GRB10, MAFB, RPS4Y1, PCNX4, GASK1B,
PARP15, FAM13A, FAM111A, MT-ND2, FAM174B, ELOVL5, ARG2, DUSP1, CIPC, TUBA1A, FRMPD2, ADH5, HES6, SESN1, SFXN3, ANKRD29, H1-2, NEU1, JAG1, PPM1H, MTRNR2L8, RP11-452N17.1, TRGC1, PGK1, BNIP3L,
ELOVL7, PEG3, ZNF812P, BTG2, MTHFR, AC027612.6, ADAM2, SCD, TSC22D1, CAPN5, ACAT1, TMSB10, KCNN2, SESN3, ADAM7, GAGE10, ACP3, ACSL1, RFX6, NDRG1, RASSF3, DHRS2, DHRS7, MTRNR2L6, FOS

Down-regulated or lower (250):
TUBB4B, BZW1P2, MCM4, PCDH1, ZNF367, TTF2, DGKH, ASPH, MCM5, HIPK2, RNF40, USP1, MCM6, LNX2, PTBP1, SYT4, CCNE2, LMNB1, ALG10B, AGO2, MTMR9, ADGRG6, RP11-149F8.3, AC010970.2, GNPNAT1,
PKMYT1, SPEN, MAP1B, PYCR3, TXNRD1, SLC9D1, MAPK6, GOLIM4, NBN, BRI3BP, THOP1, GOLGA3, CPS1, GTF2H2C, CDKN2C, TK1, GSR, FANCA, ARHGAP11A, TCF19, CADPS2, TMEM237, MCM8, NUP58, POLQ,
CARNMT1, CYCS, ZWILCH, STXBP5L, NUSAP1, NCAPD3, UNKL, DNMT1, HEATR1, SERINC5, CCDC144BP, TJP1, BLVRB, WNK1, CYREN, RP11-673C5.1, DDX39A, PABPC4, SRP72, UGDH, KIF22, SDC1, NCOA7, HERC2, KNTC1,
PCK2, ASF1B, CLSPN, EP300, UTP20, SLC16A6, PHC3, GULP1, GSTCD, TUBA1B, CCDC57, NRP1, TRRAP, FAM111B, RDX, ATP9A, HJURP, LRRC58, SMC1A, WDHD1, NCAPD2, FUBP1, MCM2, ATAD3A, RPL23AP42,
AC004381.6, AC096949.1, GALNT1, SMC2, FANCD2, INCENP, PRKDC, KCTD15, EEF1A2, UHMK1, CLU, NCOA2, TACC1, GPD2, ORC1, GADD45GIP1, FUS, BIRC5, MME, SRCAP, CENPN, QSER1, BRCA2, PHGDH, RBM3,
MTOR, AC244489.1, SLC4A7, NUP153, ZBTB16, POLE, OAS3, PSAT1, USP40, RP11-1275J23.3, ID1, WDR62, ZNF678, RBL1, C19orf48P, POLR2A, LIMCH1, RRM2, NCOA1, DEPDC1, CDH1, SVIP, SMC4, ADCY3, NOC2L,
MMP16, NUP155, SEMA3C, TBC1D5, TMPO, PRKACB, RPS2P5, HCFC1, DTYMK, PAQR4, SLC25A15, SLC1A5, MTND1P23, FIGNL1, DDX54, UPF1, SHROOM3, XRCC2, SNRPB, RCC1, PSD4, PLEC, RP11-777B9.5, ADAM15, RPL18A,
SLC7A11, SMAD9, ID3, E2F8, CNOT1, ZNF714, BDP1, PMAIP1, FEN1, AHNAK, RPS5, KMT2C, MCM7, DIAPH1, NUP188, SETD7, NAA15, ASPM, RBM8A, ACKR3, BIRC6, HUWE1, SLC39A8, DENND1B, ATF5,
LAMC1, LRRN1, ITPR3, UHRF1, MKI67, MYCBP2, TNPO1, GINS4, RNASEH2A, RRM1, BRCA1, KIF11, EIF4G1, CH17-296N19.1, PRUNE2, CENPF, LMNB2, SEC16A, RAI1, SLC7A1, ATAD2, RP5-1022E24.6, TFPI, ADAT1, GRHL2,
MYBL2, POMK, CDC6, IPO11, MIGA1, ETV1, TIMELESS, GCN1, SAPCD2, GCLM, UBIAD1, BTAF1, TYMS, DTL, CHAF1A, NCOR1, ZBTB45, LIMD1, BARD1, AP2A1, CHURC1-FNTB, FBXL17, NQO1, CEP350, UBE2S
